Organism: Homo sapiens
Source: Enrichr library LINCS L1000 Chem Pert
Set type: genes differentially expressed after treatment with a drug or compound
Resource: https://clue.io/

Up-regulated or higher (123):
- IGHM (immunoglobulin heavy constant mu)
- AHNAK (AHNAK nucleoprotein)
- DKFZP434A062 (uncharacterized LOC26102)
- ZNHIT1 (zinc finger HIT-type containing 1)
- BHMT2 (betaine--homocysteine S-methyltransferase 2)
- ALDH7A1 (aldehyde dehydrogenase 7 family member A1)
- CDC14B (cell division cycle 14B)
- ELK1 (ETS transcription factor ELK1)
- HNRNPL (heterogeneous nuclear ribonucleoprotein L)
- CYP51A1 (cytochrome P450 family 51 subfamily A member 1)
- IFT122 (intraflagellar transport 122)
- RMC1 (regulator of MON1-CCZ1)
- DCLK1 (doublecortin like kinase 1)
- LSM14A (LSM14A mRNA processing body assembly factor)
- ERBB3 (erb-b2 receptor tyrosine kinase 3)
- ZPBP (zona pellucida binding protein)
- RETREG2 (reticulophagy regulator family member 2)
- ARHGAP28 (Rho GTPase activating protein 28)
- MAP7D1 (MAP7 domain containing 1)
- BABAM2 (BRISC and BRCA1 A complex member 2)
- COPS7B (COP9 signalosome subunit 7B)
- MELK (maternal embryonic leucine zipper kinase)
- CYP2U1 (cytochrome P450 family 2 subfamily U member 1)
- NUDCD3 (NudC domain containing 3)
- CLEC1B (C-type lectin domain family 1 member B)
- TRIM13 (tripartite motif containing 13)
- AMDHD2 (amidohydrolase domain containing 2)
- GHR (growth hormone receptor)
- ARL4C (ARF like GTPase 4C)
- ZNF84 (zinc finger protein 84)
- ZNF839 (zinc finger protein 839)
- AKR1C2 (aldo-keto reductase family 1 member C2)
- ABR (ABR activator of RhoGEF and GTPase)
- APBA1 (amyloid beta precursor protein binding family A member 1)
- GOLGA1 (golgin A1)
- FLAD1 (flavin adenine dinucleotide synthetase 1)
- CDKN2A (cyclin dependent kinase inhibitor 2A)
- EDNRA (endothelin receptor type A)
- ARHGAP33 (Rho GTPase activating protein 33)
- CCND2 (cyclin D2)
- ARHGAP35 (Rho GTPase activating protein 35)
- CREG1 (cellular repressor of E1A stimulated genes 1)
- AURKA (aurora kinase A)
- DNMT3L (DNA methyltransferase 3 like)
- SKIC8 (SKI8 subunit of superkiller complex)
- BCL7B (BAF chromatin remodeling complex subunit BCL7B)
- PACSIN3 (protein kinase C and casein kinase substrate in neurons 3)
- PLEKHH3 (pleckstrin homology, MyTH4 and FERM domain containing H3)
- COCH (cochlin)
- GINS3 (GINS complex subunit 3)
- ZP2 (zona pellucida glycoprotein 2)
- ALDH9A1 (aldehyde dehydrogenase 9 family member A1)
- CA12 (carbonic anhydrase 12)
- DCAF6 (DDB1 and CUL4 associated factor 6)
- NTRK2 (neurotrophic receptor tyrosine kinase 2)
- MPIG6B (megakaryocyte and platelet inhibitory receptor G6b)
- ARFGAP1 (ARF GTPase activating protein 1)
- COPS8 (COP9 signalosome subunit 8)
- ZNF862 (zinc finger protein 862)
- GADD45A (growth arrest and DNA damage inducible alpha)
- GNL3L (G protein nucleolar 3 like)
- DMAC2 (distal membrane arm assembly component 2)
- CAT (catalase)
- ANKRA2 (ankyrin repeat family A member 2)
- ADAMTS7 (ADAM metallopeptidase with thrombospondin type 1 motif 7)
- ZNF586 (zinc finger protein 586)
- EN1 (engrailed homeobox 1)
- POLR1HASP (POLR1H antisense, pseudogene)
- ADAM23 (ADAM metallopeptidase domain 23)
- ACOX1 (acyl-CoA oxidase 1)
- BIRC2 (baculoviral IAP repeat containing 2)
- ASPH (aspartate beta-hydroxylase)
- CMA1 (chymase 1)
- HNRNPH2 (heterogeneous nuclear ribonucleoprotein H2)
- ASMTL (acetylserotonin O-methyltransferase like)
- HSPH1 (heat shock protein family H (Hsp110) member 1)
- FASTKD5 (FASTK mitochondrial RNA regulator 5)
- AAK1 (AP2 associated kinase 1)
- TAF5 (TATA-box binding protein associated factor 5)
- ZNF93 (zinc finger protein 93)
- GP2 (glycoprotein 2)
- DUSP22 (dual specificity phosphatase 22)
- PIK3R3 (phosphoinositide-3-kinase regulatory subunit 3)
- GTF2H3 (general transcription factor IIH subunit 3)
- CXCL10 (C-X-C motif chemokine ligand 10)
- ALDOB (aldolase, fructose-bisphosphate B)
- CD3E (CD3 epsilon subunit of T-cell receptor complex)
- C1orf35 (chromosome 1 open reading frame 35)
- B4GALT7 (beta-1,4-galactosyltransferase 7)
- NAXD (NAD(P)HX dehydratase)
- BACE2 (beta-secretase 2)
- EGFR (epidermal growth factor receptor)
- ATP6V1E1 (ATPase H+ transporting V1 subunit E1)
- DICER1 (dicer 1, ribonuclease III)
- CTAGE11P (CTAGE family member 11, pseudogene)
- KIAA0753 (KIAA0753)
- DCUN1D4 (defective in cullin neddylation 1 domain containing 4)
- RHEB (Ras homolog, mTORC1 binding)
- CCNA1 (cyclin A1)
- ALDOA (aldolase, fructose-bisphosphate A)
- NR0B2 (nuclear receptor subfamily 0 group B member 2)
- AKAP9 (A-kinase anchoring protein 9)
- DPT (dermatopontin)
- DNAH3 (dynein axonemal heavy chain 3)
- APOE (apolipoprotein E)
- ZRSR2 (zinc finger CCCH-type, RNA binding motif and serine/arginine rich 2)
- CREBL2 (cAMP responsive element binding protein like 2)
- ZNF821 (zinc finger protein 821)
- GNAT1 (G protein subunit alpha transducin 1)
- HMOX2 (heme oxygenase 2)
- SNX7 (sorting nexin 7)
- GALR2 (galanin receptor 2)
- RAB3GAP2 (RAB3 GTPase activating non-catalytic protein subunit 2)
- POU3F2 (POU class 3 homeobox 2)
- ZNRF4 (zinc and ring finger 4)
- SDHAF3 (succinate dehydrogenase complex assembly factor 3)
- C10orf95 (chromosome 10 open reading frame 95)
- CACNA1D (calcium voltage-gated channel subunit alpha1 D)
- GLO1 (glyoxalase I)
- CA5BP1 (carbonic anhydrase 5B pseudogene 1)
- ESRRA (estrogen related receptor alpha)
- ACAA2 (acetyl-CoA acyltransferase 2)
- ASAP3 (ArfGAP with SH3 domain, ankyrin repeat and PH domain 3)

Down-regulated or lower (115):
AASDHPPT, ACTB, ACTR2, ACVR1, ADRB3, AIMP2, ALMS1, AOAH, APBB2, APOBR, ARHGAP28, ARID5A, ARID5B, ARL6IP4, ASB9, ATG3, ATP5MG, BIN1, BMP1, BOP1, C19orf53, CABIN1, CASP3, CD40, CDC25B,
CDC42, CDH19, CDV3, CELF2, CEP76, CHGA, CLTB, COA1, COL6A1, CR2, CRB1, CSNK2A1, CSPG5, CYP2A7P1, CYTH1, DAXX, DCAF8, DDX3X, DGCR6L, DHDDS, DMAC2L, DNAH17, DNAJC6, DOCK6, DPF2,
DPYSL4, DRAM1, DUSP4, DUX1, EFCAB14, EHD2, EIF4A1, EIF4E, ELP1, EPS15, ERG28, EVI2B, FAM50A, FEV, FGA, GABRR2, GATA3, GBX1, GM2A, GPR137, GRID2, GZMB, H3C8, HRC, HSD17B11,
HTATSF1, IFNA14, IL12A, INHBA, ITGA2B, ITGA5, ITGA6, JMJD6, KXD1, LHX1, LOC100499177, MBD2, MBNL1, MLNR, MMP2, MNAT1, NCK2, NRAS, OTOF, OXA1L, PAK6, PIK3C3, PPP2R5E, PRDX6, PRR16,
PRY, PTPRA, RBMS1, RGS10, RPA3, RPIA, SKIC2, SLC25A46, SMARCC1, SMNDC1, STAT5B, STMN1, TGFB1, TMPRSS3, XBP1

Gene list: CPC006 PL21 6H-hdac6 inhibitor isox-10.0
